Organism: Mus musculus
Source: Enrichr
Each entry lists gene signatures collected for Huntington's disease research.

## Neuronal Community 7 Gene Signature PMID26060301
Genes: Rbp2, Glyctk, Capn15, Lpcat1, Sap25, Tmco4

## Nucleotide Excision Repair Step 4: DNA Re-Synthesis And Ligation CHDI110
Genes: Pold1, Lig1, Chaf1a, Lig3, Polk, Pole, Pcna

## Proteins Depleted In Cerebral Cortex Of R6/2 Vs WT Mice PMID30902619
Genes: Prdx3, Sod1, Hspa9, Stoml2, Prdx2, Dpysl2, Pdhx

## Proteins Enriched In Cerebral Cortex Of YAC128 Vs WT Mice PMID30902619
Genes: Eno2, Pdhb, Dlat, Park7, Idh3a

## Up-regulated Genes In Cerebellar Nuclei Of ATXN3-dupKI HOM Mice GSE117605
Genes: Acy3, Polr2a, Ptprb, Ifi27l2b, Sox8

## Up-regulated Genes In Cerebellum Of Dox Treated FRDAkd Vs WT Mice At 3 Wk GSE98790
Genes: Timmdc1, Mrps27, Arhgap27, Aldh1l1, Slc38a5, Etnppl

## Up-regulated Genes In Dorsal Root Ganglia Of Dox Treated FRDAkd Mice At 12 Wk GSE98790
Genes: Tpm3, Mfsd2b, Tbxas1, Luc7l2, Emid1

## Up-regulated Genes In Dorsal Root Ganglia Of Dox Treated FRDAkd Mice At 16 Wk GSE98790
Genes: Ifi44, Emid1, Gpnmb, Usp18, Mmp12, Snrnp35, Crym, Csrp2

## Up-regulated Genes In Striatum Of Pin1 KO HdhQ111 Mice GSE64478
Genes: Perm1, Lgals6, Pax3, Slc25a41

## Up-regulated Genes In Striatum Of Pin1 KO HdhQ7 Mice GSE64478
Genes: Calhm1, Kctd19, Lgals6, Lep, Rfx6

## Up-regulated Insoluble Proteins In Cerebellum Of 8 Wk R6/2 Mice PXD004973
Genes: Psmc6, Pcca, B3galt6, Ice1, Ighm

## Up-regulated Insoluble Proteins In Cerebral Cortex Of 8 Wk R6/2 Mice PXD004973
Genes: Cald1, Uba6, Sgip1, Bckdhb, Ubqln4, Ubqln2, Mri1

## Up-regulated Proteins In Cortex Of 10 Mon HD Q175 Mice Vs Q20 PXD005485
Genes: Slmap, Mcts2, Tfeb, Dcc, Enpp6, Gprasp1, Ewsr1, Dab2

## Up-regulated Soluble Proteins In Cerebral Cortex Of 5 Wk R6/2 Mice PXD004973
Genes: Socs6, Eed, Kin, Coch, Psen1


Collection: HDSigDB Mouse 2021
